Organism: Homo sapiens
Source: Harmonizome dataset Carcinogenome Chemical Perturbation Carcinogenicity Signatures
Set type: small molecule perturbation
Association: gene-small molecule perturbation associations by differential expression of gene following small molecule perturbation
Measurement: gene expression by L1000 assay

Increased expression (16):
- CHN1 (chimerin 1)
- BACE2 (beta-secretase 2)
- MSRA (methionine sulfoxide reductase A)
- DYRK3 (dual specificity tyrosine phosphorylation regulated kinase 3)
- STIMATE (STIM activating enhancer)
- TIAM1 (TIAM Rac1 associated GEF 1)
- PRR15L (proline rich 15 like)
- LOC122526780 (uncharacterized LOC122526780)
- MAP7 (microtubule associated protein 7)
- ABHD6 (abhydrolase domain containing 6, acylglycerol lipase)
- DCUN1D4 (defective in cullin neddylation 1 domain containing 4)
- CYCS (cytochrome c, somatic)
- HLA-DRA (major histocompatibility complex, class II, DR alpha)
- PHKA1 (phosphorylase kinase regulatory subunit alpha 1)
- PMM2 (phosphomannomutase 2)
- ZFP36 (ZFP36 zinc finger CCCH-type)

Decreased expression (9):
- LDHD (lactate dehydrogenase D)
- ZNF586 (zinc finger protein 586)
- DNM1L (dynamin 1L)
- TNFRSF21 (TNF receptor superfamily member 21)
- C2CD5 (C2 calcium dependent domain containing 5)
- TLR4 (toll like receptor 4)
- TLCD3A (TLC domain containing 3A)
- CCNB2 (cyclin B2)
- OXA1L (OXA1L mitochondrial inner membrane insertase)

Set: CRCGN014_HEPG2_24H:D16
trichlorofluoromethane 40.0 um perturbation at 24 h in HEPG2 (Carcinogenome)
